Organism: Homo sapiens
Source: Enrichr library LINCS L1000 Chem Pert
Set type: genes differentially expressed after treatment with a drug or compound
Resource: https://clue.io/

Up-regulated or higher (33):
- ALOX5AP (arachidonate 5-lipoxygenase activating protein)
- ARHGAP28 (Rho GTPase activating protein 28)
- ARHGAP35 (Rho GTPase activating protein 35)
- ASMT (acetylserotonin O-methyltransferase)
- ATXN1 (ataxin 1)
- BATF (basic leucine zipper ATF-like transcription factor)
- BEX4 (brain expressed X-linked 4)
- CA12 (carbonic anhydrase 12)
- CALY (calcyon neuron specific vesicular protein)
- CHRDL1 (chordin like 1)
- CORO1A (coronin 1A)
- CSPG4 (chondroitin sulfate proteoglycan 4)
- CYP2A7P1 (cytochrome P450 family 2 subfamily A member 7 pseudogene 1)
- DSG2 (desmoglein 2)
- ELP4 (elongator acetyltransferase complex subunit 4)
- FPR2 (formyl peptide receptor 2)
- FRS2 (fibroblast growth factor receptor substrate 2)
- FSHR (follicle stimulating hormone receptor)
- FZD9 (frizzled class receptor 9)
- GNB5 (G protein subunit beta 5)
- HBS1L (HBS1 like translational GTPase)
- HPCAL4 (hippocalcin like 4)
- IGFBP1 (insulin like growth factor binding protein 1)
- LEPR (leptin receptor)
- LHX1 (LIM homeobox 1)
- LINC03124 (long independently transcribed non-coding RNA 3124)
- LMO4 (LIM domain only 4)
- MFSD1 (major facilitator superfamily domain containing 1)
- NAXD (NAD(P)HX dehydratase)
- NET1 (neuroepithelial cell transforming 1)
- NOTCH1 (notch receptor 1)
- NPAS2 (neuronal PAS domain protein 2)
- NRSN2 (neurensin 2)

Down-regulated or lower (7):
HRC, ABHD5, JADE2, CHI3L2, ZNF451, SMNDC1, C19orf53

Gene set: CPC013 MCF7 24H-BRD-K77987635-10.0
